# PNMA8A

Organism: Homo sapiens
Source: CM4AI KOLF21J CRISPRi Gene Perturbation Atlas, Harmonizome

Up-regulated genes (235):
ABHD15, ABLIM3, ACP7, ACTR3C, AGXT2, AIPL1, AJM1, ALG14, ALKAL1, AMPD1, ANKRD18A, APBB1IP, APLNR, APOA1, AQP1, ARHGAP20, ARHGAP40, ARID4B, ART1, ASIC3, ASPDH, ATP6V0A4, B3GNT4, BMP3, C1orf232,
C3orf18, C3orf80, C6orf62, CASP8, CATSPERD, CCDC38, CCL27, CD3D, CDH4, CDHR1, CEBPA, CFAP126, CFAP65, CFAP74, CFHR3, CHAD, CHRND, CNTN6, CPT2, CRH, CSNK1G1, CTSF, CYP27B1, DHX16, DLK2,
DNAJB13, DTD2, DUSP29, EDNRA, EFCAB12, EFEMP2, ELP2, EPN3, FAM161B, FAM43A, FAM90A11, FBLN1, FBXO41, FCRL5, FNDC8, FOXP2, FOXR1, FTSJ3, FZD7, GABRA6, GFRA3, GGT5, GJC2, GOLGA6L7, GPR149,
GYS2, HAMP, HDGF, HES3, HGD, HINT1, HLF, HS3ST1, HSPB2, HTR1F, IDO2, IRF2BPL, KASH5, KATNBL1, KATNIP, KCNJ9, KCNK10, KIF12, KLF1, LAMB3, LAMP3, LCP2, LCT, LEKR1, LGI1,
LGR5, LILRB3, LMNTD1, LONRF1, LRRC31, LRRC43, LRRC55, LRRC61, LRRC8A, LYPD5, MAB21L3, MAPK1, MAPK14, MAPK6, MC5R, MEP1B, MGAM2, MGME1, MICAL2, MIDEAS, MUC16, NAA11, NDUFS8, NGB, NMUR1,
NSG2, NUDT6, NUTM2B, ONECUT3, OR51M1, OR52P1, OR6J1, OTUB1, OVCH2, OXGR1, P2RX2, P2RX6, P2RX7, P2RY8, PAPOLB, PCDHGA11, PDCD1, PDIA3, PERM1, PET100, PGA5, PGM3, PLA2G2C, PLAC8, PLEC,
PLIN1, PNOC, PNPLA1, PPM1L, PPP1R3G, PRODH2, PRR22, PRRT1, PSG3, PSKH2, PSMA8, PTGER2, PTGER4, RAP1GDS1, RASA4B, RASGRP2, RBBP8, REV3L, RGL1, RIIAD1, RNF112, RPL13A, RPL35, RTN4RL1, RTP1,
SANBR, SAXO6, SCNN1G, SEC61A1, SIAH1, SLC1A5, SLC40A1, SLC45A2, SLC46A3, SLC5A10, SLC6A2, SLFN14, SMCO1, SNAP25, SNRPD3, SPAAR, SPATA31C1, SPMIP6, STMND1, STRA6, STRA8, SYCP1, TAFA3, TBX1, TBX20,
TCP11, TDRD1, TEX13C, TGM2, THSD8, TLR8, TM4SF20, TMEM176A, TMEM219, TMEM88, TMIE, TNNI1, TOX4, TPM3, TPPP2, TRIM22, TRIM32, TRIM39, TRIM55, TRIM63, TSGA13, TSTD2, UAP1L1, UBAP1L, UBXN10,
VAV1, VCX3A, VMO1, ZEB2, ZMYND15, ZNF239, ZNF280B, ZNF726, ZNF843, ZNF99
